Set: LJP006 HT29 24H-GSK-1904529A-1.11
Species: Homo sapiens
Database: Enrichr library LINCS L1000 Chem Pert
Set type: genes differentially expressed after treatment with a drug or compound
Resource: https://clue.io/

Up-regulated or higher (113):
- CD55 (CD55 molecule (Cromer blood group))
- AGR2 (anterior gradient 2, protein disulphide isomerase family member)
- ORAI3 (ORAI calcium release-activated calcium modulator 3)
- OAS1 (2'-5'-oligoadenylate synthetase 1)
- OPN3 (opsin 3)
- ITIH5 (inter-alpha-trypsin inhibitor heavy chain 5)
- FXYD3 (FXYD domain containing ion transport regulator 3)
- LYZ (lysozyme)
- TM4SF1 (transmembrane 4 L six family member 1)
- IFI27 (interferon alpha inducible protein 27)
- SERPINA1 (serpin family A member 1)
- ATP9A (ATPase phospholipid transporting 9A)
- CTSB (cathepsin B)
- LGALS3BP (galectin 3 binding protein)
- LPP (LIM domain containing preferred translocation partner in lipoma)
- SULT1A1 (sulfotransferase family 1A member 1)
- MAGEA3 (MAGE family member A3)
- TFF3 (trefoil factor 3)
- RPS11 (ribosomal protein S11)
- QPCT (glutaminyl-peptide cyclotransferase)
- TFPI (tissue factor pathway inhibitor)
- SPINK1 (serine peptidase inhibitor Kazal type 1)
- LRP10 (LDL receptor related protein 10)
- RETREG1 (reticulophagy regulator 1)
- E2F2 (E2F transcription factor 2)
- COBL (cordon-bleu WH2 repeat protein)
- FOXO4 (forkhead box O4)
- FILIP1L (filamin A interacting protein 1 like)
- ERBB3 (erb-b2 receptor tyrosine kinase 3)
- GSAP (gamma-secretase activating protein)
- SLC2A10 (solute carrier family 2 member 10)
- SAT1 (spermidine/spermine N1-acetyltransferase 1)
- GNB5 (G protein subunit beta 5)
- TNFSF10 (TNF superfamily member 10)
- APOD (apolipoprotein D)
- CAMK2N1 (calcium/calmodulin dependent protein kinase II inhibitor 1)
- SNHG32 (small nucleolar RNA host gene 32)
- SDC4 (syndecan 4)
- SOX4 (SRY-box transcription factor 4)
- ANG (angiogenin)
- EIF1AY (eukaryotic translation initiation factor 1A Y-linked)
- CAPG (capping actin protein, gelsolin like)
- H2AC25 (H2A clustered histone 25)
- PIK3IP1 (phosphoinositide-3-kinase interacting protein 1)
- S100P (S100 calcium binding protein P)
- WDTC1 (WD and tetratricopeptide repeats 1)
- PSMB8 (proteasome 20S subunit beta 8)
- CCDC92 (coiled-coil domain containing 92)
- IFI6 (interferon alpha inducible protein 6)
- PBXIP1 (PBX homeobox interacting protein 1)
- HLA-C (major histocompatibility complex, class I, C)
- PXDN (peroxidasin)
- CTSL (cathepsin L)
- S100A14 (S100 calcium binding protein A14)
- TACSTD2 (tumor associated calcium signal transducer 2)
- CDC42BPA (CDC42 binding protein kinase alpha)
- GDF15 (growth differentiation factor 15)
- ANXA4 (annexin A4)
- SIDT2 (SID1 transmembrane family member 2)
- MAF (MAF bZIP transcription factor)
- NIPSNAP1 (nipsnap homolog 1)
- TSPAN1 (tetraspanin 1)
- ISG15 (ISG15 ubiquitin like modifier)
- SCNN1A (sodium channel epithelial 1 subunit alpha)
- ERBB2 (erb-b2 receptor tyrosine kinase 2)
- TFF1 (trefoil factor 1)
- LDLR (low density lipoprotein receptor)
- JUP (junction plakoglobin)
- DYNLRB1 (dynein light chain roadblock-type 1)
- EFNA1 (ephrin A1)
- LEPROT (leptin receptor overlapping transcript)
- DDX3Y (DEAD-box helicase 3 Y-linked)
- PAN2 (poly(A) specific ribonuclease subunit PAN2)
- HSD17B11 (hydroxysteroid 17-beta dehydrogenase 11)
- MVP (major vault protein)
- IGBP1 (immunoglobulin binding protein 1)
- RPS4Y1 (ribosomal protein S4 Y-linked 1)
- RAP1GAP (RAP1 GTPase activating protein)
- TRAPPC6A (trafficking protein particle complex subunit 6A)
- EDN1 (endothelin 1)
- FUCA1 (alpha-L-fucosidase 1)
- COMT (catechol-O-methyltransferase)
- CTSH (cathepsin H)
- HMG20B (high mobility group 20B)
- HLA-E (major histocompatibility complex, class I, E)
- TUBA1A (tubulin alpha 1a)
- CCNG2 (cyclin G2)
- NUPR1 (nuclear protein 1, transcriptional regulator)
- KDM5D (lysine demethylase 5D)
- RNASE4 (ribonuclease A family member 4)
- HNMT (histamine N-methyltransferase)
- SGK1 (serum/glucocorticoid regulated kinase 1)
- TGFBI (transforming growth factor beta induced)
- YPEL5 (yippee like 5)
- GNG12 (G protein subunit gamma 12)
- RNF128 (ring finger protein 128)
- DYNLT3 (dynein light chain Tctex-type 3)
- CD99 (CD99 molecule (Xg blood group))
- SCD (stearoyl-CoA desaturase)
- PAPSS2 (3'-phosphoadenosine 5'-phosphosulfate synthase 2)
- PCCA (propionyl-CoA carboxylase subunit alpha)
- SELENOP (selenoprotein P)
- SLC44A4 (solute carrier family 44 member 4)
- TOX3 (TOX high mobility group box family member 3)
- GPR137B (G protein-coupled receptor 137B)
- IRS2 (insulin receptor substrate 2)
- KRT18 (keratin 18)
- PARP4 (poly(ADP-ribose) polymerase family member 4)
- VIM (vimentin)
- TSPAN31 (tetraspanin 31)
- ABCC3 (ATP binding cassette subfamily C member 3)
- RGS5 (regulator of G protein signaling 5)
- LEF1 (lymphoid enhancer binding factor 1)

Down-regulated or lower (61):
- AURKA (aurora kinase A)
- AUTS2 (activator of transcription and developmental regulator AUTS2)
- BCAT1 (branched chain amino acid transaminase 1)
- BIRC5 (baculoviral IAP repeat containing 5)
- C21orf91 (chromosome 21 open reading frame 91)
- CA2 (carbonic anhydrase 2)
- CCNA2 (cyclin A2)
- CDC25A (cell division cycle 25A)
- CDC25B (cell division cycle 25B)
- CDC6 (cell division cycle 6)
- CDC7 (cell division cycle 7)
- CDKN2A (cyclin dependent kinase inhibitor 2A)
- CHEK2 (checkpoint kinase 2)
- CHI3L1 (chitinase 3 like 1)
- COL4A6 (collagen type IV alpha 6 chain)
- CPE (carboxypeptidase E)
- CREB1 (cAMP responsive element binding protein 1)
- CTNNAL1 (catenin alpha like 1)
- DNAJA1 (DnaJ heat shock protein family (Hsp40) member A1)
- DONSON (DNA replication fork stabilization factor DONSON)
- EIF1AX (eukaryotic translation initiation factor 1A X-linked)
- EREG (epiregulin)
- FAH (fumarylacetoacetate hydrolase)
- FST (follistatin)
- GINS2 (GINS complex subunit 2)
- GPM6B (glycoprotein M6B)
- GRWD1 (glutamate rich WD repeat containing 1)
- GUSBP11 (GUSB pseudogene 11)
- HMGB2 (high mobility group box 2)
- IGL (immunoglobulin lambda locus)
- IL13RA2 (interleukin 13 receptor subunit alpha 2)
- KIF18B (kinesin family member 18B)
- KIF20A (kinesin family member 20A)
- KPNA2 (karyopherin subunit alpha 2)
- LSM5 (LSM5 homolog, U6 small nuclear RNA and mRNA degradation associated)
- LTF (lactotransferrin)
- MCM10 (minichromosome maintenance 10 replication initiation factor)
- MCM4 (minichromosome maintenance complex component 4)
- MCM5 (minichromosome maintenance complex component 5)
- MYBL1 (MYB proto-oncogene like 1)
- NIBAN1 (niban apoptosis regulator 1)
- NME1 (NME/NM23 nucleoside diphosphate kinase 1)
- NOP56 (NOP56 ribonucleoprotein)
- ODC1 (ornithine decarboxylase 1)
- PDE4B (phosphodiesterase 4B)
- PEG10 (paternally expressed 10)
- PFN2 (profilin 2)
- POLE2 (DNA polymerase epsilon 2, accessory subunit)
- PSAT1 (phosphoserine aminotransferase 1)
- PSIP1 (PC4 and SRSF1 interacting protein 1)
- PSPH (phosphoserine phosphatase)
- RFC2 (replication factor C subunit 2)
- RFC3 (replication factor C subunit 3)
- RRM1 (ribonucleotide reductase catalytic subunit M1)
- SHCBP1 (SHC binding and spindle associated 1)
- SNX7 (sorting nexin 7)
- SRM (spermidine synthase)
- SRSF2 (serine and arginine rich splicing factor 2)
- TRIP13 (thyroid hormone receptor interactor 13)
- UCHL1 (ubiquitin C-terminal hydrolase L1)
- XIST (X inactive specific transcript)
